Set: Sunitinib_NCI-H2030
Species: Homo sapiens
Database: Harmonizome dataset Tahoe Therapeutics Tahoe 100M Perturbation Atlas
Description: Sunitinib perturbation in NCI-H2030 cell line (Tahoe Therapeutics)
Set type: drug perturbation
Association: gene-drug perturbation associations by differential expression of gene following drug perturbation
Measurement: gene expression by RNA-seq

Increased expression (100):
- PM20D1 (peptidase M20 domain containing 1)
- FGB (fibrinogen beta chain)
- HSP90AA1 (heat shock protein 90 alpha family class A member 1)
- SLC2A3 (solute carrier family 2 member 3)
- ERRFI1 (ERBB receptor feedback inhibitor 1)
- USP3 (ubiquitin specific peptidase 3)
- CALR (calreticulin)
- FAM168A (family with sequence similarity 168 member A)
- PTP4A1 (protein tyrosine phosphatase 4A1)
- RRM2 (ribonucleotide reductase regulatory subunit M2)
- TFG (trafficking from ER to golgi regulator)
- GPRC5A (G protein-coupled receptor class C group 5 member A)
- PKM (pyruvate kinase M1/2)
- POTEF (POTE ankyrin domain family member F)
- PRPF8 (pre-mRNA processing factor 8)
- HSP90AB1 (heat shock protein 90 alpha family class B member 1)
- CCNL1 (cyclin L1)
- YWHAE (tyrosine 3-monooxygenase/tryptophan 5-monooxygenase activation protein epsilon)
- FGG (fibrinogen gamma chain)
- LAPTM4A (lysosomal protein transmembrane 4 alpha)
- KHDC4 (KH domain containing 4, pre-mRNA splicing factor)
- EIF4A1 (eukaryotic translation initiation factor 4A1)
- TPM3 (tropomyosin 3)
- PLEKHB2 (pleckstrin homology domain containing B2)
- TRA2A (transformer 2 alpha homolog)
- EIF4A2 (eukaryotic translation initiation factor 4A2)
- PPP3CA (protein phosphatase 3 catalytic subunit alpha)
- RHEB (Ras homolog, mTORC1 binding)
- HSPA8 (heat shock protein family A (Hsp70) member 8)
- PSMA3 (proteasome 20S subunit alpha 3)
- HSP90B1 (heat shock protein 90 beta family member 1)
- MORF4L1 (mortality factor 4 like 1)
- PABPC1 (poly(A) binding protein cytoplasmic 1)
- TOP2A (DNA topoisomerase II alpha)
- RBM27 (RNA binding motif protein 27)
- HNRNPM (heterogeneous nuclear ribonucleoprotein M)
- EIF4A3 (eukaryotic translation initiation factor 4A3)
- ANXA5 (annexin A5)
- SRRM1 (serine and arginine repetitive matrix 1)
- NAMPT (nicotinamide phosphoribosyltransferase)
- TFRC (transferrin receptor)
- TPX2 (TPX2 microtubule nucleation factor)
- NOLC1 (nucleolar and coiled-body phosphoprotein 1)
- DHX9 (DExH-box helicase 9)
- DCAF5 (DDB1 and CUL4 associated factor 5)
- PDIA6 (protein disulfide isomerase family A member 6)
- HBS1L (HBS1 like translational GTPase)
- PSMC6 (proteasome 26S subunit, ATPase 6)
- CYRIB (CYFIP related Rac1 interactor B)
- BRD2 (bromodomain containing 2)
- NR4A2 (nuclear receptor subfamily 4 group A member 2)
- CITED2 (Cbp/p300 interacting transactivator with ED-rich tail 2)
- FOS (Fos proto-oncogene, AP-1 transcription factor subunit)
- JAK1 (Janus kinase 1)
- RYBP (RING1 and YY1 binding protein)
- ANP32A (acidic nuclear phosphoprotein 32 family member A)
- CALU (calumenin)
- SRSF7 (serine and arginine rich splicing factor 7)
- ILF2 (interleukin enhancer binding factor 2)
- ZNF292 (zinc finger protein 292)
- YBX1 (Y-box binding protein 1)
- MLLT10 (MLLT10 histone lysine methyltransferase DOT1L cofactor)
- RNF145 (ring finger protein 145)
- CYP24A1 (cytochrome P450 family 24 subfamily A member 1)
- FGA (fibrinogen alpha chain)
- CASC3 (CASC3 exon junction complex subunit)
- MTF2 (metal response element binding transcription factor 2)
- ATP5F1B (ATP synthase F1 subunit beta)
- BUD23 (BUD23 rRNA methyltransferase and ribosome maturation factor)
- TMEM123 (transmembrane protein 123)
- CTNNB1 (catenin beta 1)
- YBX3 (Y-box binding protein 3)
- AP2B1 (adaptor related protein complex 2 subunit beta 1)
- CCL2 (C-C motif chemokine ligand 2)
- HNRNPH3 (heterogeneous nuclear ribonucleoprotein H3)
- UBR5 (ubiquitin protein ligase E3 component n-recognin 5)
- HNRNPA3 (heterogeneous nuclear ribonucleoprotein A3)
- EWSR1 (EWS RNA binding protein 1)
- NUP58 (nucleoporin 58)
- PRRC1 (proline rich coiled-coil 1)
- OSBPL9 (oxysterol binding protein like 9)
- NXF1 (nuclear RNA export factor 1)
- HSPD1 (heat shock protein family D (Hsp60) member 1)
- RNF121 (ring finger protein 121)
- EIF4E (eukaryotic translation initiation factor 4E)
- RPS4Y1 (ribosomal protein S4 Y-linked 1)
- GNAI1 (G protein subunit alpha i1)
- SNRNP200 (small nuclear ribonucleoprotein U5 subunit 200)
- RSRC2 (arginine and serine rich coiled-coil 2)
- RBPJ (recombination signal binding protein for immunoglobulin kappa J region)
- BCLAF1 (BCL2 associated transcription factor 1)
- YME1L1 (YME1 like 1 ATPase)
- CABIN1 (calcineurin binding protein 1)
- SPOPL (speckle type BTB/POZ protein like)
- HBP1 (HMG-box transcription factor 1)
- TRA2B (transformer 2 beta homolog)
- PATL1 (PAT1 homolog 1, processing body mRNA decay factor)
- KDM3A (lysine demethylase 3A)
- NR4A1 (nuclear receptor subfamily 4 group A member 1)
- PLS3 (plastin 3)

Decreased expression (100):
- ROBO2 (roundabout guidance receptor 2)
- MT2A (metallothionein 2A)
- THSD4 (thrombospondin type 1 domain containing 4)
- TMSB10 (thymosin beta 10)
- PDE4D (phosphodiesterase 4D)
- VIM (vimentin)
- AKAP12 (A-kinase anchoring protein 12)
- RPL23 (ribosomal protein L23)
- DOCK4 (dedicator of cytokinesis 4)
- PITPNC1 (phosphatidylinositol transfer protein cytoplasmic 1)
- SAMD4A (sterile alpha motif domain containing 4A)
- ANKRD11 (ankyrin repeat domain 11)
- PARD3 (par-3 family cell polarity regulator)
- PLOD2 (procollagen-lysine,2-oxoglutarate 5-dioxygenase 2)
- CMIP (c-Maf inducing protein)
- RPL19 (ribosomal protein L19)
- SVIL (supervillin)
- FNDC3B (fibronectin type III domain containing 3B)
- TRIO (trio Rho guanine nucleotide exchange factor)
- EGFR (epidermal growth factor receptor)
- DST (dystonin)
- TXNRD1 (thioredoxin reductase 1)
- RPL37A (ribosomal protein L37a)
- FMNL2 (formin like 2)
- FTL (ferritin light chain)
- EIF1 (eukaryotic translation initiation factor 1)
- DOCK5 (dedicator of cytokinesis 5)
- NRG1 (neuregulin 1)
- KTN1 (kinectin 1)
- MAML3 (mastermind like transcriptional coactivator 3)
- MTHFD1L (methylenetetrahydrofolate dehydrogenase (NADP+ dependent) 1 like)
- IER3 (immediate early response 3)
- NFAT5 (nuclear factor of activated T cells 5)
- FLNB (filamin B)
- CYP1B1 (cytochrome P450 family 1 subfamily B member 1)
- LPP (LIM domain containing preferred translocation partner in lipoma)
- VPS13B (vacuolar protein sorting 13 homolog B)
- NTN4 (netrin 4)
- RPS12 (ribosomal protein S12)
- GBE1 (1,4-alpha-glucan branching enzyme 1)
- RPS8 (ribosomal protein S8)
- ACTG1 (actin gamma 1)
- RPS6 (ribosomal protein S6)
- SRGAP1 (SLIT-ROBO Rho GTPase activating protein 1)
- RPLP1 (ribosomal protein lateral stalk subunit P1)
- IGFBP3 (insulin like growth factor binding protein 3)
- PYGL (glycogen phosphorylase L)
- RPL36 (ribosomal protein L36)
- SIPA1L1 (signal induced proliferation associated 1 like 1)
- AHNAK (AHNAK nucleoprotein)
- ZFAND3 (zinc finger AN1-type containing 3)
- SHANK2 (SH3 and multiple ankyrin repeat domains 2)
- EFNA5 (ephrin A5)
- EXT1 (exostosin glycosyltransferase 1)
- GLIS3 (GLIS family zinc finger 3)
- ASPH (aspartate beta-hydroxylase)
- EHBP1 (EH domain binding protein 1)
- ARHGAP26 (Rho GTPase activating protein 26)
- IMMP2L (inner mitochondrial membrane peptidase subunit 2)
- NAV3 (neuron navigator 3)
- AGAP1 (ArfGAP with GTPase domain, ankyrin repeat and PH domain 1)
- AGO2 (argonaute RISC catalytic component 2)
- BIRC6 (baculoviral IAP repeat containing 6)
- TPT1 (tumor protein, translationally-controlled 1)
- EIF2S2 (eukaryotic translation initiation factor 2 subunit beta)
- RPS19 (ribosomal protein S19)
- ZBTB20 (zinc finger and BTB domain containing 20)
- RPS27A (ribosomal protein S27a)
- RPL31 (ribosomal protein L31)
- SLC35F3 (solute carrier family 35 member F3)
- ARHGEF28 (Rho guanine nucleotide exchange factor 28)
- CDC42BPA (CDC42 binding protein kinase alpha)
- RPL36AL (ribosomal protein L36a like)
- RPS27 (ribosomal protein S27)
- USP34 (ubiquitin specific peptidase 34)
- RPL26 (ribosomal protein L26)
- PTK2 (protein tyrosine kinase 2)
- ANKRD12 (ankyrin repeat domain 12)
- CUX1 (cut like homeobox 1)
- RPL37 (ribosomal protein L37)
- ACTN1 (actinin alpha 1)
- EIF4G3 (eukaryotic translation initiation factor 4 gamma 3)
- ASAP1 (ArfGAP with SH3 domain, ankyrin repeat and PH domain 1)
- PATJ (PATJ crumbs cell polarity complex component)
- RAD51B (RAD51 paralog B)
- WAC (WW domain containing adaptor with coiled-coil)
- MYOF (myoferlin)
- NIPBL (NIPBL cohesin loading factor)
- RPL9 (ribosomal protein L9)
- RPLP0 (ribosomal protein lateral stalk subunit P0)
- RPL18 (ribosomal protein L18)
- CFLAR (CASP8 and FADD like apoptosis regulator)
- ASH1L (ASH1 like histone lysine methyltransferase)
- MAP1B (microtubule associated protein 1B)
- SMOC1 (SPARC related modular calcium binding 1)
- PSMA7 (proteasome 20S subunit alpha 7)
- UBASH3B (ubiquitin associated and SH3 domain containing B)
- EXOC6B (exocyst complex component 6B)
- RPL17-C18orf32 (RPL17-C18orf32 readthrough)
- KYNU (kynureninase)
